Organism: Homo sapiens
Source: Harmonizome dataset NIBR DRUG-seq U2OS MoA Box Gene Expression Profiles
Set type: drug perturbation
Association: gene-drug perturbation associations by differential expression of gene following drug perturbation
Measurement: gene expression by RNA-seq

Increased expression (5):
- URGCP-MRPS24 (URGCP-MRPS24 readthrough)
- STOML2 (stomatin like 2)
- SEMA4A (semaphorin 4A)
- NDUFS7 (NADH:ubiquinone oxidoreductase core subunit S7)
- CST3 (cystatin C)

Gene list: AC-75-LR63_0.1uM
Dose=0.1uM, N-(1-benzoylpiperidin-4-yl)-2-chloro-N-phenylacetamide, covalent modifier of catalytic cysteine of pro-CASP8 and pro-CASP10 targeting CASP8, CASP10 (Novartis, 129051185)
Link: https://pubchem.ncbi.nlm.nih.gov/compound/129051185
